Organism: Homo sapiens
Source: Harmonizome dataset LINCS L1000 CMAP Chemical Perturbation Consensus Signatures
Set type: small molecule perturbation
Association: gene-small molecule associations by differential expression of gene following small molecule perturbation
Measurement: gene expression by L1000 assay

Increased expression (239):
PSIP1, EPRS1, PTTG1IP, SCARB1, DAPK3, MIER2, SH3BP4, ARIH1, TMEM132A, DCTD, EFNA1, IQGAP1, ELOA, ZNF668, PLXND1, HDAC9, MAPK8IP1, FBXW11, CHAF1A, LMNA, ECPAS, KLC1, WAPL, ATG9A, RAB35,
TMEM109, ZNF263, ZFAND3, PIAS4, XCR1, WNT10B, DRD4, MRM1, CLTB, BMP6, CCT3, TAP2, GPR176, SGTA, AP2A2, MOGS, ACTN3, PTBP1, DTX3, APBB1, TJP2, TBC1D4, SLC6A9, DNAH9, SNPH,
ROBO4, PNPLA6, NR5A1, CUL3, ZYX, CLN6, SCAMP4, ZFAND5, OR1G1, PRRC2A, WNK1, GSK3A, CKAP5, ESRRA, SLC12A9, PLXNB3, ZNF609, POLRMT, YKT6, MMRN1, CD93, OR11A1, RUFY1, SLC25A28, FUS,
CNMD, TRAF2, ISOC1, PRDM14, ACTN1, CCDC9, PPM1G, WNT7A, ASIC3, CPTP, NKX2-1, NTN1, CYB5R2, POGK, SREBF2, DOHH, SRF, BOK, ATP8B3, GPC1, ADGRE5, ZRSR2, ENG, PLAG1, MED16,
PRR36, MAP3K4, RORB, MEX3D, RDH8, TRIP12, FOXH1, NECTIN2, MAP3K11, CLDN11, PIP5K1C, EEF2, MISP, ZDHHC7, RIPOR2, MCM3AP, SRCAP, MAP6D1, PARVB, ZBTB22, PLXNA2, CRYBG1, SGSM3, CTF1, ADAR,
KLC2, HDLBP, EMD, SF3B4, SMG6, TGM2, RANBP2, NACAD, DNM2, TEAD4, FAM53C, NECTIN1, SLC25A22, AGPAT1, APBA3, DUSP7, CDC42BPB, WNT4, SLC9A1, ZNF142, YY1AP1, CASR, FKBP15, EHMT2, GP9,
ARF1, ATG13, AACS, CCDC88C, RNPEPL1, GHSR, CCND3, OTUD4, TXNRD2, TMEM59L, GALR2, RPS6KC1, COL4A2, ITGB1BP2, PLEKHA6, SEC61A1, CCDC134, NAA60, PLD3, FKBP10, CACNG4, SSTR3, SLC2A4, CDK2, OR7A10,
TDRKH, PRPF3, RPS2, CEP55, TBC1D10B, SH3BP1, VOPP1, SBNO2, AGRN, CTPS1, VCL, ZNF574, MLNR, MEF2D, GBF1, CLDN6, TENM3, EFCC1, CDH4, GFRA3, FKRP, ADIPOR2, KDM5C, IL17B, FGF18,
TBC1D17, PCDH1, USP25, STX6, MRTFA, RANGAP1, WARS1, HSP90B2P, YIF1B, FBXO24, PIN1P1, APOL5, AMBN, PLEKHJ1, AGER, BRSK2, AFG3L2, PCSK7, SLC5A6, FBXL18, CDC42EP2, NHERF2, IL23A, ZNF638, PRRC2C,
CEP85, FSHR, UBE2S, RNF208, PRSS50, SMPD1, SMR3A, CSNK1G2, G6PC3, PAIP2B, SRD5A1, FOXN1, MBD3, LIM2

Decreased expression (263):
SPATA7 PROS1 PPIC COMMD8 USP14 FZD1 LINC00339 SNRPN ZNF430 METTL5 ZNF226 ACTR10 CDKN3 BBOF1 LYRM4 MYCBP WSB1 COQ10B MRPS28 RPA3 NME1 ITGB3BP RSRC1 IFT52 IFT22
DPH5 BAALC TEAD1 CENPX ERH GGH DCTPP1 ZNF91 DYNC2LI1 TMEM14A MTERF1 MED28 MRPL13 EDNRA PHYH SMIM8 RARRES1 QRSL1 PDCL MAGEH1 LAMTOR5 SYNDIG1 TSPAN31 DCAF13 NDUFB3
HEY1 TPRKB KLF9 DPM1 PHC3 CDKN2AIP CCDC30 WDR70 SPP1 USE1 CRADD TSLIG2 TCEAL1 GSTO1 SDHAF3 UTP11 CCR6 NUDT6 GEMIN2 ZNF277 STX7 PFDN4 THAP1 LAMTOR3 SUMO4
SNRPD2 GINS1 C1D ZNF14 LYRM2 TEFM SMARCD3 TMEM50B TMEM260 NDUFAB1 MED18 EFCAB11 IGFBP7 MAD2L1 PSD3 PDCD10 TM2D1 FASTKD3 MYL12B ANAPC10 GATM MRPS33 ZNF273 EPS8 THBS2
ZNF248 RBX1 RANBP1 TMEM106B GTF2H5 LPAR1 ZNF136 ZNF224 LRRC37A3 SNRPD1 GRM1 RBBP5 NUBPL COL4A3 ABHD18 GPN1 FKBP3 GABRA1 CRBN ZNF345 GTPBP8 S100A13 COMMD3 CCZ1B LYRM1
KCNK1 ZKSCAN7 SDC2 MS4A1 MEAF6 SF3B5 NDUFB5 LYPLA1 COQ3 SREK1IP1 TGIF1 CDKL3 CRYZ DAZAP2 COXFA4 NDUFS4 ZC2HC1A RUBCNL DNAJA2 ACYP2 CPA3 MT1E NTAQ1 EIF3I CEP43
KLHL29 RASGRP2 NDUFB2 HS3ST1 COPZ2 YAF2 PSMA6 EDEM2 EIF1B WASHC3 IQCK RBM3 SNRPB2 ZNF253 RAB40B ARL1 CDK1 IRF9 COPS4 CD52 CCL21 DYNC2I1 SNAPC1 ZNHIT3 EVI2A
CD58 UFD1 ATP5F1E DNAJC24 HSBP1 MRPL52 NGDN CYB5R4 G0S2 CKS1B CIAO1 GMFB CIAO2B NDUFB1 PCMT1 PDSS2 COX11 PSMB3 SNRPF MAN1A1 KRIT1 OPHN1 ZNF155 DCTN6 FCGR2B
CUL5 LAIR2 PRPF39 ECM2 ZNF107 ATP6V1G1 PIGC MATCAP2 ITPR1 RPP14 TUBA1B OSGEPL1 FKBP4 TUBA1C MAIP1 PPIH DMAC2L PSMC6 SELENOP DECR1 NME7 PFDN5 MRPS22 PMPCB RPL26L1
C3AR1 RTRAF NRIP3 HSPA14 IFT46 TMEM208 CERS6 TSPO SPA17 DCK CNIH1 UEVLD IL33 PSMD14 ZFP30 RAB31 MSR1 VPS35 FAABTP ACOT13 SCD5 RNASE6 POLR2K MRAP CGRRF1
CDKAL1 LSM1 FLCN BRD3OS SLIRP NRAS TMEM14B ERCC1 SNRPG SNRNP40 ZNF639 CSF1 ZNF362

Gene set: BRD-K14732815
